Set: TBK1 knockdown 96h HT29
Species: Homo sapiens
Database: Enrichr library L1000 Kinase and GPCR Perturbations
Set type: genes differentially expressed after knockdown, knockout, mutation or overexpression of the named gene
Resource: https://clue.io/

Up-regulated or higher (300):
NSD3 HEXA-AS1 CABP5 APPBP2 HTR1E MLNR ZKSCAN7 PYGO1 DKFZP434C153 EIF3F PIWIL2 SMIM2 CEP152 CD160 ZSCAN32 MYF5 GADD45GIP1 SIK2 ATG3 RTCA LOC145678 GFM1 GPR75 RNF32 DVL1
GFER JMJD6 OR7A10 PPRC1 AGTR2 NOX3 SMPD1 TTC23 BTBD18 EIF3M GARNL3 CIAO3 FAM106A HIF3A TCP11 DRD3 BCL9 ITGB3 MEF2D CDK7 PPBPP2 KLRA1P MSI1 RBP3 PHYHIP
SLC6A2 LENEP KCND3 TMEM156 CCDC7 LINC00115 ZXDB TMEM94 ST6GALNAC2 PLA2G3 LIM2 BMP6 CD207 BRD7P3 OR1E1 CRYBG2 GRIN2C RASSF8 KIR2DL2 FLJ11710 BCO1 DLX6 KCNK7 COL4A4 NEU2
OR7A17 EML3 NCR1 SLC35A1 SLC22A13 TAPT1 NFKB2 CYLC1 ULBP1 RNF40 FLJ13224 OR12D2 ACR ASMT ZNF3 PIWIL1 SLC6A5 LZTS1 OR2J2 WDCP FOXC2 TTC22 GPATCH8 DGKE SLC25A42
RNF216 DUSP7 SLC66A1 MUC7 DMP1 PRO2964 EFCAB6 CPVL POLR3D RBM26 TSSC4 CHRNB4 NOP16 ELL IL17A SENP6 ZNF235 PHF14 AOC2 PPP4R2 CT62 RXFP3 C2orf42 HRH3 VENTXP1
OR3A2 ACTL7B ACRV1 CEP41 OR7C2 KCNA4 DDRGK1 POLG TAOK2 UBXN1 LRCH1 UBQLN3 LPAR4 SPATA31F2P HLA-DRB4 RPLP0 ADAMTSL4 GSN-AS1 LOC100507009 ASCL2 LRP5L HTR5A MRPS11 CTAGE1 GRAP
NYX PCDHB6 PCDH11X PAPPA2 NCOR2 H1-6 FEV NPHP1 H2AC15 WSCD2 CHRNA10 ELAC2 HSD17B10 REPS1 SHCBP1L CHST3 CMKLR1 COX10 ZPBP KRTAP4-7 DIAPH2-AS1 PRKG2 LINC01565 PADI1 STK25
LFNG CIITA ZSCAN2 SMURF1 OPRM1 MRM1 ZBTB7A VSX1 INO80B NOS1 FASLG KAZALD1 RBM34 TLR4 RELB SLC14A2 UTP25 STK38 H3-4 MIER2 B3GALT5 MTRF1L ST7 ACKR2 INVS
TACR1 TEDAR KIR3DL1 PRPS1L1 RRP8 KRT38 TMEM212 H2BC3 IDS MPL CD2BP2 TREH ZNF208 H2BC11 HES2 LINC00837 CPLX2 DPH5 ZNF324B ADAM20 RRP15 ZIC4 SLC25A31 LOC100127886 YIPF1
RPL7 TIAM1 SIRT4 OTOF PCDHGB5 MMP20 EDA LDHAL6B ADAM18 RARS2 TRMO LOC441601 IKZF4 CSNK1G1 CBLN1 OR6A2 KLF17P1 DPF3 IGSF9B RBMXL2 AKIRIN2-AS1 HCFC2 IFNA6 TCL6 UNC5C
SNX29 ZNF408 DRD4 FNDC8 HIVEP3 ANXA2P3 CYP2R1 CCDC30 CDC14A PAX8 H2BC17 BRAP MYCNOS BTF3 MIOS SMG5 CDK19 LONRF3 ADGRF1 CRHR2 FMO6P GPR135 TBX2 GON4L BAIAP2L2
INPP1 H2AC16 LINC03124 RPS12 CXCL2 CRYBA4 MGAT3 RNF8 MKRN3 SZT2 ALOXE3 AP4E1 UBFD1 PHLDB1 MYLK3 DNAH2 MTNR1A THPO KLHL35 H3C1 TAS2R14 BTN2A3P PSORS1C1 AGFG2 PIN1P1

Down-regulated or lower (300):
AAAS, ABCC6, ACAP2, ACOT11, ADAMTS7, ADD1, ADRA1D, AIMP1, AKR7A2, AKT2, ALOX12P2, AMOT, ANGPT4, APBA1, AQR, ARL3, ARMC7, ARR3, ARSD, ATG10, ATP2B3, AZGP1P1, B4GALT1, BAIAP3, BBS7,
BCL2, BIRC5, BLTP1, BLVRA, BRCA1, BRF1, BTD, C22orf46P, C8A, CA5A, CAT, CBL, CD300C, CDADC1, CDC25C, CDH22, CDK10, CEMP1, CEND1, CENPC, CEP135, CHAF1B, CHD5, CHRNA4, CHRNA6,
CHRNB3, CINP, CLCN1, CLDN11, CNOT3, CNTNAP2, COASY, COPS4, COQ2, COQ3, CPSF1, CRABP2, CRK, CRYBA2, CRYBB3, CT55, CWF19L1, CYP3A43, DBP, DCAKD, DENND1B, DGKQ, DHODH, DISC1, DLG2,
DMC1, DNM1, DOP1B, DSN1, DSTYK, DUS2, E2F1, ECH1, EEF1AKMT2, EFCAB11, ELAC1, ENOPH1, ETV3, F2RL2, FAM182B, FAM20B, FAM215A, FAM224A, FANCA, FASTK, FBXW10B, FCAR, FGF6, FH, FLJ20712,
FOXJ2, FOXM1, FOXRED2, G6PC2, GALR2, GATA2, GIPR, GJA8, GLUD2, GPR4, GRM1, GTSE1, H2AX, H6PD, HACD3, HADH, HFE, HNRNPD, HNRNPU, HOXD12, HPF1, HS6ST1, HYDIN, ID2B, IFT122,
IGHG1, IL19, INSRR, ITGAE, JPH2, KCNA1, KCNV1, KIF25-AS1, KITLG, KLHL22, KLK14, KRT84, LILRA2, LILRA5, LIN7B, LINC01558, LLPH, LMO1, LMTK2, LOC100129648, LOC100131825, LOC100287387, LOC100287590, LOC100507284, LOXL1,
LOXL3, LPAL2, LRRC14, LZTR1, MASP1, MASP2, MED31, MEGF8, MFAP1, MFAP3, MIIP, MLLT10, MMP27, MOS, MRNIP, MSH6, MTHFD1, MTHFR, MTUS2, MXD3, NAE1, NCAPH, NCAPH2, NDUFA2, NEK2,
NENF, NF1, NFRKB, NR2F6, NRXN1, NUP214, OGFOD2, OSBPL7, P2RY4, PADI4, PAFAH1B3, PAX3, PBRM1, PCDHGA1, PDPR, PDS5A, PIDD1, PKMYT1, PLCH1, POLD1, POLI, POU3F1, PPARA, PPP2R5A, PPP2R5E,
PPP5C, PRIM2, PRKAR2A, PRLR, PRPF31, PSPN, PTPN1, RAC3, RBBP9, RECQL4, RFPL1S, RFXAP, RGCC, RIMS3, RIN3, RMND5B, RNASEL, RPL23A, RPL27, RPL34, RPL9, RPS13, RPS15A, RPS24, RPS27,
RPS29, RPS4X, RPS6, RRM2, RYK, S100A6, SARDH, SCCPDH, SCN10A, SCN8A, SDHD, SEC24B, SH3BP2, SHH, SHMT1, SIVA1, SKP2, SLC12A4, SLC18A3, SLC22A14, SLC25A17, SLC28A2, SLC6A7, SLC75A1, SLC7A2,
SLC9A2, SLC9A3, SMAD4, SNTA1, SNTB2, SNTG2, SPEF1, SRSF1, SSX5, ST7L, STXBP5L, TAB1, TAFAZZIN, TENT4A, TLE1, TMSB10, TNFRSF21, TOP2A, TOP3A, TOP3B, TP73, TPMT, TPSD1, TRAIP, TRAPPC3,
TRAPPC9, TRMT2A, TRPC7, TRPM2, TUBGCP2, UBE2C, UBE2D3, UBE3C, ULK4, UPK2, USP5, VPS26A, VPS26C, VRK1, WDR70, WDR76, WNT16, WRAP53, XYLB, YY1, YY2, ZCCHC4, ZNF335, ZNF510, ZNF79
